Duchenne muscular dystrophy (DMD) C0013264 mouse GSE1472 sample 410
Mus musculus, Enrichr library Disease Perturbations from GEO

Study: GSE1472
Set type: genes differentially expressed in disease samples or models against controls
Resource: http://www.ncbi.nlm.nih.gov/geo/

Up-regulated or higher (329):
Mfge8, Ctsb, Gm10845, Atp5f1c, Atp1b3, Serping1, Gamt, Chrnb1, Rpl28, Col1a1, Akr1b8, Mmp12, Serpina3n, Rrad, Rps27a, Plp2, Gm11847, Rpl7, H2-K2, Ptma, Itm2c, S100a13, Col6a1, Cd53, Tuba1b,
Glmp, Psmb5, Tmed3, Pcolce, H19, Emp1, Basp1, Rhob, Peg3, Tnni1, Rpl8, Cyb5r3, Igkv6-23, Id2, Nes, Rpl3, S100a11, Cfd, Apoe, Gnai2, Lgals1, Gnb2, Sat1, Rps11, Grn,
Plac8, C1qtnf3, Apbb1ip, App, Lum, Lamp2, Arpc3, Rps3, Rad21, Mt2, Actg1, Ccl9, Ctsd, Ywhaz, Ly86, Tuba1a, Myh1, Selenot, Ctsa, Cdkn1c, Tyrobp, H2-Q7, Maged2, Cd14, Gpr137b-ps,
Mt1, Mup2, Abracl, Lst1, Hspa5, Eif3k, Myadm, Plin2, Lgmn, Lgals3, Laptm4a, Tuba1c, Dstn, Sod3, Pea15a, Ppia, H2-Aa, Cd74, Shisa5, Fstl1, Myl1, Txn1, Ccl2, Rps3a1, Atp6v0c,
Tubb5, Lyz2, S100a10, Arpc2, Vkorc1, Wdr1, Tmem176b, Sparc, Arhgdib, Actc1, Snrpe, Pdgfra, Anxa5, Mthfs, Arf5, Atp6v1a, Ccl8, Ctsz, Cfl1, Hmgn1, GM19491, Actn3, Igf2, Pabpc1, Septin9,
Lilrb4b, Ppib, Sumo3, Rps12, C3, Chrna1, Ahcyl1, Ptp4a2, Col6a3, Ifi27, Fbn1, Gas1, C1qc, Rps7, Eln, Tmsb10, Spp1, Stmp1, Arl6ip5, Brk1, Ybx1, Fn1, Gnai3, Atp5mk, Ptms,
H3f3b, Jpt1, Bcl2a1d, Hp, Rnf10, Capns1, Lcp1, Acta2, Morf4l2, Reep1, Cpt1a, Pld3, Jund, Fxyd5, Ugdh, Tram1, Pira13, Irf5, Ran, Tmod3, Fndc1, Srsf2, Col1a2, Ctsh, Cog6,
Rac1, Myl12b, H2ac6, S100a6, Sft2d1, Tpm4, Tmem176a, Pcbp1, Col3a1, Hspg2, Ftl1-ps2, Arf1, Hcfc1r1, Hk1, Serp1, Ppp4c, Mybph, Capza1, Cebpa, Mthfd2, Dap, H2-D1, Rpl21, Rbm3, Rps16-ps2,
C1qa, Cd47, Ndufb5, Cd9, Timp1, Sdhc, Akr1a1, Myog, Gatm, Myh9, Folr2, C1qb, Gm2a, Gm15772, Psmc6, B2m, Ly6a, Ppic, Angptl2, Emp3, Serinc3, Serpinb6a, Ifi211, Hif1a, Tsc22d1,
Itm2a, Postn, Esyt1, Mgp, Rpl10a, Mt3, Coro1a, Gm11353, Rsrp1, Islr, Dnaaf10, Psap, Gpc1, Ly6e, Gabarap, Csf1r, Crip1, Atp5if1, Lrp1, Actr3, Cox6a1, Azin1, Erh, Itgb1, Surf4,
Aamdc, Marcks, H2-DMa, Col4a1, Dynll1, Rnase4, Man2b1, Pltp, Ugt1a10, Coro1c, S100a4, Il10rb, Macf1, Gltp, Col5a2, Anxa4, Grcc10, Rpl10, H2-K1, Laptm5, Clic1, H2-Eb1, Cstb, C4a, Tubb2a,
Lmna, AF251705, Reep5, Tmsb4x, Cyba, Fbln2, Mpeg1, Ccr2, Rps15a, Pgam2, Rack1, Lgals3bp, Rps10, Arhgdia, Cyfip1, C3ar1, Rps4x, Itm2b, Npm1, Ctsl, Tnnt2, Tspo, Cdc42, Cox6a2, Psma4,
Map1lc3a, Pomp, Eef1a2, Eno3, Sdc2, Anxa2, Ankrd1, Actr2, Skap2, Stbd1, LOC674800, Bgn, H2-Ab1, Sh3bgrl, Hsp90aa1, Cd68, Gadd45a, Stab1, Dbi, Anxa1, H2az1, Mpp1, Pnp, Kdelr1, Calm1,
Serpinh1, Ctss, Nisch, Cd52

Down-regulated or lower (271):
2310061I04Rik, Abcb4, Abcd3, Abhd16a, Acaa2, Acadm, Acot13, Acsl1, Acyp2, Adcy2, Adsl, Adss1, Alas1, Aldh1a1, Amd2, Ank, Ankrd2, Ap4s1, Apba3, Aqp1, Aqp4, Art1, Art3, Atf4, Atl2,
Atp2a1, Atp5f1a, Atp5f1e, Atp5mj, Atp5po, Bnip3, Bpgm, Bpifa2, Bzw2, C2cd2, Ca14, Capn3, Casq1, Cbfb, Cd24a, Cdc34, Cdkn1b, Chchd10, Chchd3, Chrac1, Cib2, Cisd1, Cited2, Ckmt2, Clcn1,
Clip1, Cmbl, Coq9, Cox5b, Cox7a1, Cox7a2, Cox7b, Cpt2, Crat, Cs, Csde1, Cyc1, Cystm1, Dscaml1, Ech1, Eci1, Eef1a1, Egln1, Eif1, Eif3j1, Eif4a2, Epn1, Erdr1x, Etfa, Etfb,
Ethe1, Fabp3, Fastk, Fdx1, Fh1, Fkbp4, Fkbp8, Fmc1, Fth1, Fxyd1, Gatd3a, Ginm1, Glrx3, Gm3724, Gm7367, Gng5, Gpd1, Gpx3, Gstm5, Gyg1, Gys1, H1f2, H2af-ps2, Hadh, Hadhb,
Hba-a1, Hbb-b1, Hbb-b2, Hdlbp, Higd2a, Hint1, Hk2, Hrc, Hsd17b10, Hspb2, Hspe1, Idh2, Idh3a, Idh3g, Immp1l, Isca1, Kdg4, Klhl21, Ldha, Dld, Lpin1, Mapk12, Mapk14, Mb, Mbnl1,
Mfn1, Mgst3, Micos10, Mlf1, Mlycd, Mpc2, Pfn2, Mrpl18, Mrpl23, Mrpl30, Mrpl4, Mrpl51, Mrps21, Mstn, Myh4, Myh7, Myl2, Myl3, Ncbp2as2, Ndrg2, Ndufa11, Ndufa3, Ndufa5, Ndufa8, Ndufa9,
Ndufb1, Ndufb10, Ndufb11, Ndufb2, Ndufb3, Ndufb6, Ndufb7, Ndufb8, Ndufb9, Ndufc1, Ndufs1, Ndufs2, Ndufs5, Ndufs6, Ndufv1, Ndufv2, Ndufv3, Nnt, Nop10, Nr1d1, Oaz1-ps, Ogfr, Oxct1, Paip2b, Park7,
Pdcd5, Pdhb, Pfkm, Phka1, Phkg1, Phyh, Pkia, Pkm, Pla2g12a, Plac9, Pnpla2, Ppm1a, Ppp2r5a, Psme4, Ptp4a1, Pxmp2, Rab12, Ramp1, Rbm38, Rcan1, Rpl22l1, Rpl37, Rpl37a, Rpl41, Rpl5,
Rps2, Rps23, Rps24, Rps27rt, Rps28, Rps6ka2, Rtn2, Ryr1, Sar1b, Scn1b, Sdha, Sdhb, Serpine2, Sgca, Sgcg, Sh3bgr, Slc12a2, Slc25a20, Slc25a25, Slc2a4, Slc37a4, Smdt1, Smim20, Smyd1, Snhg6,
Snrpb, Sod1, Sqstm1, Srpra, St3gal5, Stk40, Sucla2, Suclg1, Sun2, Svil, Syngr2, Tcea3, Tff2, Timm17a, Timm23, Timm8b, Tmem126a, Tmem223, Tnks2, Tnni2, Tnnt3, Tob1, Tpi1, Tpm2, Tpm3,
Tpt1, Tspan7, Tuba8, Twf2, Ube2b, Ube2g1, Ube2l3, Ube2r2, Ugp2, Uqcr11, Uqcrb, Uqcrc1, Uqcrc2, Uqcrh, Uqcrq, Usp15, Wfdc18, Xirp1, Xpr1, Ybx3, Zbtb47
